Organism: Homo sapiens
Source: Enrichr library LINCS L1000 Chem Pert Consensus Sigs
Set type: genes differentially expressed after treatment with a drug or compound
Resource: https://maayanlab.cloud/sigcom-lincs/#/Download

Up-regulated or higher (244):
ACAT2, ACKR3, ACTC1, ADAMTS1, ADH1B, ADIRF, AGTR1, AHSP, AK1, AKR1C2, ALDH1A3, ALDH3A1, ANOS1, ANXA2, AOX1, AQP1, AQP3, AQP4, ARGLU1, ASS1, ATP2A2, BASP1, BDKRB1, BMP2, C1QA,
C1R, C1S, C2, C3, C7, CA12, CALML3, CAPG, CASP10, CCL20, CD79B, CD81, CDC25B, CDC42, CDC50A, CDH6, CEACAM6, CEMIP2, CFB, CFI, CKM, CLCA2, CLDN5, CLU, CNN1,
COL6A3, CP, CRABP2, CREB3L2, CRYAB, CRYBG1, CSRP1, CSTA, CTSC, CUL3, CXCL6, CYB5A, CYBA, CYP1B1, CYP4B1, DDX3Y, DEFB1, DES, DRAM1, DUOX1, DUOX2, EDNRA, EFEMP2, EIF1AY, EIF4G1,
ELF3, ENC1, ENPP2, ERBB2, EXT1, FAM107A, FCN3, FMO3, FOLR1, FOXF1, FSD1, FXYD6, GABRE, GAS6, GGT1, GJA1, GLIPR1, GPRC5A, GPX1, GPX3, GSTP1, GTF3A, HBB, HBD, HMGB1,
HNMT, HOPX, HSPB8, ID1, ID3, IDI1, IFI16, IFITM1, IFITM2, IFITM3, IGFBP4, IGFBP6, IL33, IL6, IRF6, ITGAE, KANK2, KAZN, KCTD12, KDM5D, KIF20A, KRT13, KRT14, KRT15, KRT16,
KRT17, KRT19, KRT5, KRT6A, KRT6B, KRT7, LCN2, LDB2, LEPR, LGALS1, LGALS3, LHFPL6, LIMA1, LITAF, LPAR6, LRP2, LUM, LYPD3, MAGEH1, MAL, MARCO, MFAP4, MRC2, MRPS28, MSMB,
MT1E, MT1G, MUC4, MXRA7, MYBPC1, MYCBP, NDRG2, NFATC3, NFKBIB, NHERF1, NNMT, NPY, NR2F1, NUDT15, NUP85, OLFML2A, OPHN1, P2RX5, PAMR1, PCNA, PDLIM3, PENK, PFKM, PKP1, PLAAT4,
PLBD1, PLPP3, PTGDS, PTN, RAPGEF5, RARRES1, RARRES2, RBFOX1, RBP1, RBPMS, RCBTB2, RGS4, RHOBTB3, RIN2, RPIA, RPS4Y1, S100A2, S100A6, S100A8, S100A9, SCGB1A1, SDC1, SELENBP1, SELENOW, SEMA3F,
SERPING1, SFRP1, SFTPA2, SFTPB, SFTPC, SFTPD, SKP1, SLC11A2, SLC2A10, SLC39A8, SLC6A14, SLPI, SOWAHC, SOX9, SPARCL1, SPRR3, TACSTD2, TAGLN, TBX3, TCIM, TFPI, TFRC, TGM2, THY1, TM4SF1,
TMEM100, TMEM131L, TMEM176A, TMEM176B, TNFRSF21, TNFSF10, TNNC1, TNNT1, TNS1, TPM2, TRIM22, TRIM29, TUBA4A, UBQLN2, USP9Y, VIM, VSNL1, WNT5A, ZMYM2

Down-regulated or lower (246):
ACTN1, ADCY1, ADGRG2, ADGRG6, ADO, ALB, ANPEP, AP1S2, APOB, AREG, ARHGEF2, ARL14, ASAP1, ASAP2, ASNS, ASPN, ATF3, ATF4, ATG3, ATP8B1, BAG3, BCL10, BCL2L13, BCR, BHLHE41,
BIRC3, BTG1, BTG3, BTNL8, C5AR1, CA2, CBS, CBX1, CCDC92, CCN3, CCR7, CD200, CD84, CDIPT, CEBPG, CGA, CHAC1, CHD1L, CHN2, CHST1, CLC, CLCA1, CLEC5A, CLTB, COL11A1,
COL15A1, COMP, COQ8A, CPT1A, CX3CR1, CXADR, DCT, DDIT3, DDIT4, DFFB, DHRS11, DLD, DLK1, DNAJC2, DNM1L, DOCK4, E2F5, ECPAS, EGR1, EGR2, EGR3, ELOVL2, ENAH, F12, F2RL1,
FAM86B1, FLNB, FNBP1L, FXYD5, GAB2, GCH1, GDF15, GMPR, GNA11, GNA13, GPC4, GPI, GPM6B, GPX4, GRB14, GREB1, GYG2, HAL, HEPH, HERPUD1, HIC2, HMG20B, HPSE, HSPA6, IER5,
IFRD1, IL1R2, IL2RG, IL6R, IQCE, IRF4, ITGB3, ITPKB, JMJD6, KCNN2, KDM6A, KIF5C, KLF10, KPNB1, KRCC1, KRT2, LEF1, LRRC15, LRRC8D, LTBP1, MAD2L1BP, MAGEA12, MAMLD1, MCOLN3, ME2,
MERTK, MFAP3L, MFGE8, MFSD12, MIA, MMP12, MYO1D, MYO5C, NCK1, NDRG1, NID1, NMI, NOTCH2NLA, NPIPB3, NPTX2, NQO2, NRBF2, NRN1, NT5E, NVL, PACSIN2, PADI2, PAK1, PCOLCE2, PCSK1N,
PDGFC, PEG10, PHKA1, PHLDA1, PHLDA2, PILRB, PIR, PKP2, PMEL, POLR2I, PRAME, PSAT1, PSMD4, PTGER4, PTGS2, PTPRZ1, RAB9A, RADX, RASA4, RASGRP3, REG1A, REPIN1, RGS20, RHOB, RNF128,
RNFT1, ROPN1B, RPL36, RRAGD, RREB1, RUFY1, RUNX1, S100A10, S1PR1, SCG2, SCRG1, SCUBE2, SDF2L1, SELL, SEMA6A, SERTAD2, SETDB1, SF3A1, SFXN3, SH3GLB1, SI, SIRT3, SLC16A10, SLC26A3, SLC35F2,
SLC7A1, SLC7A11, SMC1A, SNX10, SOAT1, SPINK1, SPINK2, SPP1, SPR, ST3GAL6, STAR, STAT5A, SUCO, SYBU, TATDN2, TBC1D8, TFF1, TFF3, THBS1, TIMM9, TMEM147, TMEM164, TMEM255A, TNFSF4, TOB1,
TOMM34, TPP1, TRIM2, TRPS1, TSC22D3, TUBB2A, TUBB2B, TXLNA, TXNDC9, TYR, TYRP1, UGDH, UGT2B17, UPP1, XBP1, ZFAND1, ZIC1, ZNF160, ZNF189, ZNF354A, ZNF652

Gene set: Diperodon
